CPC006 OV7 6H-bml-259-80.0
Homo sapiens, Enrichr library LINCS L1000 Chem Pert

Set type: genes differentially expressed after treatment with a drug or compound
Resource: https://clue.io/

Up-regulated or higher (66):
- HERC6 (HECT and RLD domain containing E3 ubiquitin protein ligase family member 6)
- ATP2B3 (ATPase plasma membrane Ca2+ transporting 3)
- NFX1 (nuclear transcription factor, X-box binding 1)
- GINS3 (GINS complex subunit 3)
- CYP51A1 (cytochrome P450 family 51 subfamily A member 1)
- KDM4B (lysine demethylase 4B)
- PTPRC (protein tyrosine phosphatase receptor type C)
- BARX1 (BARX homeobox 1)
- NPM3 (nucleophosmin/nucleoplasmin 3)
- GM2A (ganglioside GM2 activator)
- OXA1L (OXA1L mitochondrial inner membrane insertase)
- RBM34 (RNA binding motif protein 34)
- ITGA2 (integrin subunit alpha 2)
- NPAS1 (neuronal PAS domain protein 1)
- HUNK (hormonally up-regulated Neu-associated kinase)
- KAZN (kazrin, periplakin interacting protein)
- DDX31 (DEAD-box helicase 31)
- DICER1 (dicer 1, ribonuclease III)
- SERPINA6 (serpin family A member 6)
- XPO7 (exportin 7)
- ZNF329 (zinc finger protein 329)
- CCDC91 (coiled-coil domain containing 91)
- DTNA (dystrobrevin alpha)
- APAF1 (apoptotic peptidase activating factor 1)
- FGFR3 (fibroblast growth factor receptor 3)
- TAOK2 (TAO kinase 2)
- ST18 (ST18 C2H2C-type zinc finger transcription factor)
- DHRS12 (dehydrogenase/reductase 12)
- CCR1 (C-C motif chemokine receptor 1)
- APOOL (apolipoprotein O like)
- APOA1 (apolipoprotein A1)
- FAM120A (family with sequence similarity 120 member A)
- DECR2 (2,4-dienoyl-CoA reductase 2)
- SLC27A3 (solute carrier family 27 member 3)
- ADCK2 (aarF domain containing kinase 2)
- WASHC3 (WASH complex subunit 3)
- EPHX2 (epoxide hydrolase 2)
- MIS18A (MIS18 kinetochore protein A)
- GALR2 (galanin receptor 2)
- APMAP (adipocyte plasma membrane associated protein)
- JAK1 (Janus kinase 1)
- HUS1 (HUS1 checkpoint clamp component)
- NFKBIB (NFKB inhibitor beta)
- HTR3A (5-hydroxytryptamine receptor 3A)
- TBC1D1 (TBC1 domain family member 1)
- FOXN1 (forkhead box N1)
- ITGB1 (integrin subunit beta 1)
- PSG3 (pregnancy specific beta-1-glycoprotein 3)
- KIF5C (kinesin family member 5C)
- KIR3DL1 (killer cell immunoglobulin like receptor, three Ig domains and long cytoplasmic tail 1)
- CYP2A7P1 (cytochrome P450 family 2 subfamily A member 7 pseudogene 1)
- PNLIPRP2 (pancreatic lipase related protein 2 (gene/pseudogene))
- EHD2 (EH domain containing 2)
- TIPARP (TCDD inducible poly(ADP-ribose) polymerase)
- ZSWIM1 (zinc finger SWIM-type containing 1)
- SPAG1 (sperm associated antigen 1)
- CALU (calumenin)
- FERMT2 (FERM domain containing kindlin 2)
- IGFBP1 (insulin like growth factor binding protein 1)
- CCDC30 (coiled-coil domain containing 30)
- ATXN2L (ataxin 2 like)
- HAVCR1 (hepatitis A virus cellular receptor 1)
- PLEKHH3 (pleckstrin homology, MyTH4 and FERM domain containing H3)
- AOX1 (aldehyde oxidase 1)
- NOX4 (NADPH oxidase 4)
- NPM1 (nucleophosmin 1)

Down-regulated or lower (90):
- ACSBG1 (acyl-CoA synthetase bubblegum family member 1)
- ADCY9 (adenylate cyclase 9)
- ADGRB3 (adhesion G protein-coupled receptor B3)
- ADI1 (acireductone dioxygenase 1)
- ADM (adrenomedullin)
- AICDA (activation induced cytidine deaminase)
- AK2 (adenylate kinase 2)
- AKT3 (AKT serine/threonine kinase 3)
- ALDH4A1 (aldehyde dehydrogenase 4 family member A1)
- ANGEL2 (angel homolog 2)
- APOC4 (apolipoprotein C4)
- APOD (apolipoprotein D)
- APOE (apolipoprotein E)
- ARHGAP35 (Rho GTPase activating protein 35)
- ARIH2 (ariadne RBR E3 ubiquitin protein ligase 2)
- ASGR2 (asialoglycoprotein receptor 2)
- ASH1L (ASH1 like histone lysine methyltransferase)
- ASMT (acetylserotonin O-methyltransferase)
- ATF6 (activating transcription factor 6)
- ATXN7L1 (ataxin 7 like 1)
- AVP (arginine vasopressin)
- BAD (BCL2 associated agonist of cell death)
- BCAM (basal cell adhesion molecule (Lutheran blood group))
- BCAP29 (B cell receptor associated protein 29)
- BCAT2 (branched chain amino acid transaminase 2)
- BLNK (B cell linker)
- BLOC1S1 (biogenesis of lysosomal organelles complex 1 subunit 1)
- BMP7 (bone morphogenetic protein 7)
- BNC2 (basonuclin zinc finger protein 2)
- BRCA2 (BRCA2 DNA repair associated)
- CA14 (carbonic anhydrase 14)
- CACFD1 (calcium channel flower domain containing 1)
- CADM4 (cell adhesion molecule 4)
- CCDC33 (coiled-coil domain containing 33)
- CCDC40 (coiled-coil domain 40 molecular ruler complex subunit)
- CD55 (CD55 molecule (Cromer blood group))
- CDC14B (cell division cycle 14B)
- CEBPD (CCAAT enhancer binding protein delta)
- CEBPE (CCAAT enhancer binding protein epsilon)
- CEP83 (centrosomal protein 83)
- CEP85 (centrosomal protein 85)
- CIAO3 (cytosolic iron-sulfur assembly component 3)
- CINP (cyclin dependent kinase 2 interacting protein)
- CRY2 (cryptochrome circadian regulator 2)
- CRYGC (crystallin gamma C)
- CSPG5 (chondroitin sulfate proteoglycan 5)
- CYLD (CYLD lysine 63 deubiquitinase)
- DAG1 (dystroglycan 1)
- DNAJC1 (DnaJ heat shock protein family (Hsp40) member C1)
- DNAJC7 (DnaJ heat shock protein family (Hsp40) member C7)
- DOP1A (DOP1 leucine zipper like protein A)
- DUX1 (double homeobox 1)
- EHD1 (EH domain containing 1)
- EIF1B (eukaryotic translation initiation factor 1B)
- ERBB3 (erb-b2 receptor tyrosine kinase 3)
- ETS2 (ETS proto-oncogene 2, transcription factor)
- FAM13A (family with sequence similarity 13 member A)
- FAM222B (family with sequence similarity 222 member B)
- GABRG2 (gamma-aminobutyric acid type A receptor subunit gamma2)
- GNPDA1 (glucosamine-6-phosphate deaminase 1)
- GZMK (granzyme K)
- HAX1 (HCLS1 associated protein X-1)
- HESX1 (HESX homeobox 1)
- IDH1 (isocitrate dehydrogenase (NADP(+)) 1)
- INPP1 (inositol polyphosphate-1-phosphatase)
- LDB3 (LIM domain binding 3)
- LINC01565 (long independently transcribed non-coding RNA 1565)
- MIF (macrophage migration inhibitory factor)
- MYL9 (myosin light chain 9)
- NPEPL1 (aminopeptidase like 1)
- PDE4DIP (phosphodiesterase 4D interacting protein)
- PKLR (pyruvate kinase L/R)
- PPP2R5A (protein phosphatase 2 regulatory subunit B'alpha)
- PSMB10 (proteasome 20S subunit beta 10)
- PSME2 (proteasome activator subunit 2)
- RAB11FIP2 (RAB11 family interacting protein 2)
- RAB27A (RAB27A, member RAS oncogene family)
- REEP4 (receptor accessory protein 4)
- RNASEH2A (ribonuclease H2 subunit A)
- RPA1 (replication protein A1)
- RPS6KA1 (ribosomal protein S6 kinase A1)
- RREB1 (ras responsive element binding protein 1)
- SERPINB3 (serpin family B member 3)
- SLC38A6 (solute carrier family 38 member 6)
- SPINK2 (serine peptidase inhibitor Kazal type 2)
- SPX (spexin hormone)
- SRPK3 (SRSF protein kinase 3)
- TBPL1 (TATA-box binding protein like 1)
- TWF2 (twinfilin actin binding protein 2)
- UBE2J1 (ubiquitin conjugating enzyme E2 J1)
